Gene set: HCN3 knockdown 96h HEPG2
Species: Homo sapiens
Database: Enrichr library L1000 Kinase and GPCR Perturbations
Set type: genes differentially expressed after knockdown, knockout, mutation or overexpression of the named gene
Resource: https://clue.io/

Up-regulated or higher (300):
ABCC3, ABCC8, ABL2, ACAP2, ACHE, ACKR5, ACTA2, ACTG1, ADAT1, ADCY1, ADGRD2, ADRA1B, ADRB2, AKAP4, ALG13, ALOX12P2, ALPG, ALPI, AMN, ANGPT4, ANKS1B, ARHGEF10, ARHGEF15, ARMH3, ASMT,
ATP8B4, ATXN8OS, BANF1, BCAP29, BIN3-IT1, BIRC7, BRAF, BTG4, C11orf21, C11ORF48, C14ORF56, CACNA1G, CADM3, CADM4, CARD8, CATR1, CCDC30, CCL17, CCT8L2, CDH20, CFAP46, CFHR2, CHP2, CHRNB4, CHST8,
CLUHP3, CMKLR2, CNOT6, CNR1, CNTFR, CPAP, CRHR2, CRISP2, CYP11A1, CYP2A7P1, DDX51, DENND6B, DFFB, DIPK2B, DMAC2L, DNAAF8, DNAJC4, DOCK6, DOT1L, DPF3, DRD2, DRICH1, DUT, EDA2R, EED,
EEF1A1, ELAC1, ELP6, EPM2A, ESR1, EWSR1, EXOC7, FAM204A, FARP2, FBXO41, FGF23, FKSG49, FLT4, FMO5, FN3KRP, FOXD3, FOXF1, FOXL1, FUS, G3BP1, GAL3ST4, GAPDHS, GATA2, GBX1, GDNF,
GEMIN8, GFOD1, GJA3, GJA4, GPATCH2L, GPR157, GPR37L1, GPR4, GPR75, GRIA1, GRK4, H1-6, H2AC13, H2AC15, H2BC10, H2BC15, H2BC3, H2BC4, H2BC5, H2BC6, HAP1, HBB, HDAC3, HDGFL3, HEBP1,
HES2, HLA-C, HNRNPUL1, HOXA3, HOXD9, HSD17B8, HSF2, HYAL2, IBA57, IFT54, IFT70A, IGH, IL12RB1, INTS11, IPO8, KCNA2, KCND3, KCNJ5, KCNQ3, KHK, KIAA0753, KLHL1, KNL1, KRI1, KRT19P2,
KSR1, LAMA4, LAMB4, LAMC3, LIMK1, LINC00328, LOC100129648, LOC100131298, LOC100506571, LOC57399, LOC647070, LOC92249, LPAR1, LSM4, LTC4S, LUZP1, LYZL6, MADCAM1, MAGEB3, MAGEB4, MAPK11, MCF2, MCM3AP, MED21, MEF2D,
MEGF8, MGAT3, MRPL20, MRPL4, MRPL40, MTF2, MYBPC3, MYCT1, NACA2, NCR2, NEU2, NR6A1, NTRK2, NUBPL, ODAD2, OGFOD3, OGFRL1, OLFM1, OR7C1, OSGEP, OXCT2, PADI3, PAOX, PCDHA5, PDPK1,
PDPR, PFKFB4, PIN1P1, PKN2, PLA2G5, POM121L2, POU6F1, PPEF2, PPIAL4A, PPP1R12B, PRAMEF10, PRDM1, PRDM12, PRKACG, PRR11, PRR34, PSKH1, PTEN, PTPN21, PWAR5, RAB26, RAB9A, RAI1, RARS2, RASL11B,
RFX1, RGS6, RING1, RNASEH1, RNF19A, RO60, RPIA, RPL10, RPL10A, RPL23A, RPL41, RPRM, RPS18, RPS29, RPS3A, RPS4X, SAMD14, SARDH, SARS1, SCN2B, SIGLEC8, SLC25A30, SLC26A1, SLC38A3, SLC5A7,
SLC9A3, SNCG, SNX17, SPATA1, SPATA6, SPN, SPTLC3, SSTR4, STAMBPL1, SUMO3, SYT12, TAF5L, TAF7L, TAS2R14, TCEAL2, TCP10L, TECTA, TFR2, TK2, TMSB4Y, TNS2, TNXB, TOM1L2, TP53TG1, TPT1,
TRANK1, TRIM5, TRMT112, TRPC7, TUBGCP2, UBC, USP24, VSX1, VWA7, WNT2B, WSCD1, YIPF4, YWHAQ, ZBTB7C, ZFP30, ZFYVE16, ZIM2, ZNF136, ZNF155, ZNF205-AS1, ZNF208, ZNF480, ZNF696, ZNF839, ZSCAN12

Down-regulated or lower (300):
AAR2, ABCC2, ACAA2, ACKR2, ACTR1A, ADAM20, ADAP1, ADCY10, AGTPBP1, ALAD, ALG3, ANK1, ANXA13, ANXA2P1, AOC2, APBB1, APEX1, AQP6, ARHGEF12, ARL2, ARL8B, ARMC7, ARMC8, ASB6, ASIC3,
ASPA, ATOSB, ATP2A2, ATP6V0D1, BAAT, BAZ1A, BCL9, BMPR1A, BORA, C3orf36, C8ORF60, CACYBP, CAMKMT, CAPN1, CASKIN2, CCDC9, CCSER2, CDC123, CDKN2A, CDON, CEMIP2, CENPT, CEP55, CEP76, CEP85,
CETN3, CHD3, CHD9, CHMP2B, CHPF, CHRNE, CHST3, CINP, CLCN1, CLCN5, CLDN18, CPNE6, CRMP1, CRYBB2P1, CXCL2, CYP3A43, CYREN, DCAF10, DEDD, DHX34, DICER1, DMXL1, DNAJA1, DNAJC24, DNAJC9,
DNM1, DSG2, DSN1, DST, DVL3, EEIG1, EFCAB14, EIF2B3, ELN, EML4, ENSA, ERCC8, ERP44, EXO1, EYA4, F2RL2, FA2H, FGD6, FKBP15, FMO6P, FN1, FOXA2, FRS3, GALK2, GALNT6,
GCFC2, GET3, GLI3, GNAT3, GNB1L, GOLGA7, GOSR1, GOSR2, GP5, GPATCH1, GPR107, GPR25, GRB10, GSDMD, GTPBP4, HACD1, HCRTR1, HDGF, HELZ, HEYL, HGS, HIP1R, HLA-DRB6, HNF4G, HOXB6,
HSD17B14, HTR7P1, IGHMBP2, IGHV5-78, IHH, INSR, ITIH5, ITPR3, JADE2, KDELR3, KIF5B, KIFC3, KLF17P1, KLF5, KLHL21, LAMA1, LARP4B, LDHAL6B, LIG3, LMO7, LOC100505650, LOC157627, LRRC61, LRRC8E, LRRN2,
LUC7L2, MAP2K4, MAPKAPK2, MCAT, ME1, MED8, MEGF9, MIA2, MKRN7P, MLYCD, MPPED1, MRPL16, MS4A2, MVP, NAV2, NCS1, NDEL1, NLK, NLRP1, NOCT, NOL6, NOX5, NR2F6, OLFML2B, OR1G1,
OR7E36P, OR7E47P, OXSR1, P3H1, PADI4, PAK6, PAPOLG, PAXBP1, PCBP3, PDE7B, PGLYRP1, PHF2, PIK3C2B, PLA2G3, PLD2, PLEKHM2, PPARD, PPARG, PPFIA4, PPP1R17, PRRC2B, PSMB6, PSMC2, PSMD11, PSMD4,
PSMD7, PTGIR, PTOV1, PTPA, PTPRS, PUM2, PYGO1, QTRT2, RAD51D, RAF1, RBBP8, RBM12B-AS1, RBM19, RDH8, RELN, RHBDF2, RNASEH2A, RNF114, RPL18, RPN2, RPRD2, RRP15, RTCB, S100A4, SAP30,
SBSPON, SCIN, SDC1, SDK2, SEC22A, SEMA4A, SGCD, SIM1, SIRPB1, SKA1, SLC16A8, SLC20A1, SLC25A38, SLC25A40, SLC67A2, SLC7A6, SMARCD1, SMG6, SMO, SNTB1, SNTB2, SOSTDC1, SP3P, SRF, SSTR5,
STAT6, STK24, STT3A, STX1A, STYXL1, SUCLA2, SUCO, SYBU, SYK, TAF5, TATDN2, TCN2, TDRD3, TGFBI, THOC1, TK1, TLCD3A, TM9SF4, TMEM184B, TMEM8B, TNFSF8, TNFSF9, TNNT1, TNNT3, TOLLIP,
TPI1, TRAC, TRAM2, TRDMT1, TREX1, TUBA1B, TUBA8, TUG1, UBE2D1, UBE3A, UBE3B, UBE3C, UBL4A, UGGT1, ULBP1, VAT1, VPS45, VSNL1, XYLB, YJU2B, ZNF107, ZNF142, ZNF391, ZNF592, ZNF768
